Gene list: CPC004 HT29 6H-piplartine-10.0
Species: Homo sapiens
Database: Enrichr library LINCS L1000 Chem Pert
Set type: genes differentially expressed after treatment with a drug or compound
Resource: https://clue.io/

Up-regulated or higher (87):
PHGDH, INVS, ADH5, P4HTM, DCLK1, EI24, SH3BP5, CCDC59, AP2S1, CDC45, APPBP2, P4HA2, ZNHIT6, SYNGR3, ZNF586, ARID1A, AURKA, BSPRY, BTN2A2, CCND2, TLCD3A, HOMER2, TWF2, CSF2RA, FZD1,
RBM15B, FBXL12, CALM3, HSP90B1, HSPH1, PPIG, C5, MNAT1, ABRAXAS2, CCR9, GYPA, C11orf71, CCL25, ZNHIT2, CALCRL, OR10H2, CFH, TRAPPC11, ACSBG1, ODR4, BBX, FOXC2, POLD4, SORBS3, NREP,
ALDOB, COL11A2, GYG2, HERC6, DICER1, AICDA, PRCP, ERLIN1, MIA2, IGHM, C6orf47, ZNF783, KLHL21, ANO2, ADCY2, ASPH, UBQLN2, APOE, SGCB, EPOR, ASRGL1, CACNA1B, GET3, STX1A, AASS,
PTK2B, HNF4G, PTMA, FN1, REG1CP, MELK, RITA1, UBE2C, POU5F1P4, CDHR1, UTP14A, BTD

Down-regulated or lower (28):
AFF1, FBXW10B, SMNDC1, KCNJ12, SPAG7, NPRL3, ATXN1, PPP2R5D, BEX4, ARHGAP26, CD46, EPB41L1, INTS9, NCR1, GPX1, ASMT, LPGAT1, RABEPK, CHM, NPRL2, PSMD10, DCAF8, L1CAM, GINS1, SRCAP,
ALOX5AP, COPB2, ACTR5
